# CPC014 HCC515 6H-s1118-10.0

Organism: Homo sapiens
Source: Enrichr library LINCS L1000 Chem Pert
Set type: genes differentially expressed after treatment with a drug or compound
Resource: https://clue.io/

Up-regulated or higher (48):
ITGA4, TCF3, OGFRL1, PRCP, CRB1, PPAT, DRD1, PGRMC1, CCHCR1, MAGI1, POU5F1P4, C11orf71, NPAT, BOP1, CCDC59, ACAA2, HLA-DRA, SLC25A46, TCF12, CCND2, FN1, ODAD2, TRIM13, TM4SF1, ICAM1,
POGLUT2, ENDOU, TMCO1, PREPL, MLLT11, NMT1, CA14, CCND3, NPHP4, ISOC1, NFIB, CASKIN2, APMAP, ACO2, ASRGL1, INPP5K, BUB1, KCNA10, CAPG, TAF1A, ALDH18A1, CAPZA2, AOX1

Down-regulated or lower (43):
ACTL7A, ALG12, ALX3, ARHGAP35, ASAP3, ASMT, ASPH, ATF7IP, AURKA, BET1, BIRC3, CA4, CACNA1I, CD69, CD84, CMA1, DBH, DNAJB5, DOK2, DYNLL1, EN1, GPAA1, GYG2, HDAC6, HNRNPH2,
IL13RA1, ITFG2, KAT8, KIF22, KIF3B, MELK, MGRN1, NR2F6, NR3C1, NR3C2, NRIP1, PHGDH, PRPF18, PTPRO, SEC63, SGF29, SH3BP5, TFDP1
